CPC006 U937 6H-phorbol-12-myristate-13-acetate (pma)-10.0
Homo sapiens, Enrichr library LINCS L1000 Chem Pert

Set type: genes differentially expressed after treatment with a drug or compound
Resource: https://clue.io/

Up-regulated or higher (136):
ABCA5, ABCA6, ABCD3, ABCF2, ACAA2, ACSF2, ACSL1, ACSL5, ADAM10, ADH5, AICDA, AKAP1, AKIRIN2-AS1, AKR1A1, AKR1B1, ALPG, ALX3, AMIGO2, APOE, ARHGAP25, ARL6IP1, ASRGL1, ATF1, ATF7IP2, ATP11B,
ATP2B1, ATP2B3, ATP6V1E1, ATXN10, AZGP1, B4GALT4, BCAT1, BCKDK, BCL10, BCR, BHLHE40, C5, CAMSAP1, CARMIL1, CCL25, CCND1, CD40, CDC25B, CDH3, CDHR1, CELSR3, CEP68, CHMP1B, CHRNG, CIB2,
CLDN7, CLEC11A, CLIP1, CLU, CMPK1, CNPY2, COL1A1, COMMD8, CPNE3, CXCR5, CYB5B, DBH, DHRS7, DLEC1, DTL, DTNB, DYRK1B, EDEM3, EHD1, EML4, ENSA, ERLIN1, EVL, EYA2, FAH,
FAM149B1, FBXO9, FOSL1, GAPDH, GRID2, HBB, HCFC2, HDC, HNRNPA3, HNRNPH3, HSPG2, HTR5A, IL1R2, INVS, IPO9, ITGA10, ITGB1BP2, ITGB4, ITM2B, ITSN1, JPT2, KAZN, KCNJ1, KCNMA1, KDM4B,
KIF18B, KIF5C, LAP3, LDOC1, LMX1B, LSM14A, MFNG, MIA2, MTCL1, MYO10, NEMP1, NPRL2, NR0B1, NR0B2, NTRK2, NUSAP1, PDE4DIP, PDS5A, PKP3, PTK2B, RGS10, SMC1A, SYK, SYNRG, TBC1D9B,
TNK2, TP53, VPS28, VWA7, XBP1, XPNPEP2, ZNF329, ZWILCH, ZWINT, ZXDB, ZXDC

Down-regulated or lower (44):
- ABCC6 (ATP binding cassette subfamily C member 6)
- ABCC8 (ATP binding cassette subfamily C member 8)
- ADAP1 (ArfGAP with dual PH domains 1)
- ADD3 (adducin 3)
- AGPAT3 (1-acylglycerol-3-phosphate O-acyltransferase 3)
- APOBEC3A (apolipoprotein B mRNA editing enzyme catalytic subunit 3A)
- ARHGAP35 (Rho GTPase activating protein 35)
- CD27 (CD27 molecule)
- CDH2 (cadherin 2)
- CDK10 (cyclin dependent kinase 10)
- CEND1 (cell cycle exit and neuronal differentiation 1)
- CPNE6 (copine 6)
- DBP (D-box binding PAR bZIP transcription factor)
- ECEL1 (endothelin converting enzyme like 1)
- EFCAB14 (EF-hand calcium binding domain 14)
- EPOR (erythropoietin receptor)
- EXTL1 (exostosin like glycosyltransferase 1)
- FBLN1 (fibulin 1)
- FLAD1 (flavin adenine dinucleotide synthetase 1)
- GATA3 (GATA binding protein 3)
- GMFB (glia maturation factor beta)
- HNRNPL (heterogeneous nuclear ribonucleoprotein L)
- HRK (harakiri, BCL2 interacting protein)
- HSPH1 (heat shock protein family H (Hsp110) member 1)
- HTR3A (5-hydroxytryptamine receptor 3A)
- IGF2R (insulin like growth factor 2 receptor)
- IGHM (immunoglobulin heavy constant mu)
- IL16 (interleukin 16)
- IL6ST (interleukin 6 cytokine family signal transducer)
- IMPG1 (interphotoreceptor matrix proteoglycan 1)
- LPGAT1 (lysophosphatidylglycerol acyltransferase 1)
- MELK (maternal embryonic leucine zipper kinase)
- NCK2 (NCK adaptor protein 2)
- PRG4 (proteoglycan 4)
- PRSS23 (serine protease 23)
- RPS6KA1 (ribosomal protein S6 kinase A1)
- SGCB (sarcoglycan beta)
- SPTLC2 (serine palmitoyltransferase long chain base subunit 2)
- STAT1 (signal transducer and activator of transcription 1)
- TBC1D30 (TBC1 domain family member 30)
- TEAD3 (TEA domain transcription factor 3)
- TGM2 (transglutaminase 2)
- ZNF83 (zinc finger protein 83)
- ZNF862 (zinc finger protein 862)
